CPC020 A549 6H-fluocinolone acetonide-10.0
Homo sapiens, Enrichr library LINCS L1000 Chem Pert

Set type: genes differentially expressed after treatment with a drug or compound
Resource: https://clue.io/

Up-regulated or higher (65):
- ENPP1 (ectonucleotide pyrophosphatase/phosphodiesterase 1)
- PTPN22 (protein tyrosine phosphatase non-receptor type 22)
- ADRA2A (adrenoceptor alpha 2A)
- SHTN1 (shootin 1)
- LGI1 (leucine rich glioma inactivated 1)
- ATP6V0A1 (ATPase H+ transporting V0 subunit a1)
- CYTH1 (cytohesin 1)
- BUB1 (BUB1 mitotic checkpoint serine/threonine kinase)
- ABAT (4-aminobutyrate aminotransferase)
- WSB2 (WD repeat and SOCS box containing 2)
- KRTAP9-9 (keratin associated protein 9-9)
- SLC5A6 (solute carrier family 5 member 6)
- GYPA (glycophorin A (MNS blood group))
- C11orf71 (chromosome 11 open reading frame 71)
- RUVBL1 (RuvB like AAA ATPase 1)
- NPHP4 (nephrocystin 4)
- CCDC144A (coiled-coil domain containing 144A)
- CDC14B (cell division cycle 14B)
- CASP1 (caspase 1)
- ARFIP1 (ARF interacting protein 1)
- PTPRF (protein tyrosine phosphatase receptor type F)
- NRG1 (neuregulin 1)
- ERG (ETS transcription factor ERG)
- ARID5B (AT-rich interaction domain 5B)
- HS3ST3A1 (heparan sulfate-glucosamine 3-sulfotransferase 3A1)
- BCL6 (BCL6 transcription repressor)
- CSF2RA (colony stimulating factor 2 receptor subunit alpha)
- WNT7A (Wnt family member 7A)
- GRIK1 (glutamate ionotropic receptor kainate type subunit 1)
- AURKA (aurora kinase A)
- ATOSB (atos homolog B)
- ADH5 (alcohol dehydrogenase 5 (class III), chi polypeptide)
- BTBD2 (BTB domain containing 2)
- GJB3 (gap junction protein beta 3)
- IL1R2 (interleukin 1 receptor type 2)
- APMAP (adipocyte plasma membrane associated protein)
- ASCL1 (achaete-scute family bHLH transcription factor 1)
- SORBS3 (sorbin and SH3 domain containing 3)
- GTF2H2B (general transcription factor IIH subunit 2B (pseudogene))
- ASB4 (ankyrin repeat and SOCS box containing 4)
- TMEM230 (transmembrane protein 230)
- ITGB4 (integrin subunit beta 4)
- ADRA2B (adrenoceptor alpha 2B)
- LILRB3 (leukocyte immunoglobulin like receptor B3)
- ADRB3 (adrenoceptor beta 3)
- TRIM13 (tripartite motif containing 13)
- BTF3P11 (basic transcription factor 3 pseudogene 11)
- LAP3 (leucine aminopeptidase 3)
- SMYD3 (SET and MYND domain containing 3)
- PRCP (prolylcarboxypeptidase)
- ZNF451 (zinc finger protein 451)
- CCDC59 (coiled-coil domain containing 59)
- GLP2R (glucagon like peptide 2 receptor)
- AMDHD2 (amidohydrolase domain containing 2)
- IDH2 (isocitrate dehydrogenase (NADP(+)) 2)
- ELAVL4 (ELAV like RNA binding protein 4)
- ARID4B (AT-rich interaction domain 4B)
- FRZB (frizzled related protein)
- ITGA2 (integrin subunit alpha 2)
- TCF12 (transcription factor 12)
- HLA-DRA (major histocompatibility complex, class II, DR alpha)
- COPZ2 (coat protein complex I subunit zeta 2)
- GNG5 (G protein subunit gamma 5)
- PLS1 (plastin 1)
- CCNB2 (cyclin B2)

Down-regulated or lower (46):
- ADD3 (adducin 3)
- AGPAT3 (1-acylglycerol-3-phosphate O-acyltransferase 3)
- AGPAT4 (1-acylglycerol-3-phosphate O-acyltransferase 4)
- AKT1 (AKT serine/threonine kinase 1)
- ANO1 (anoctamin 1)
- ANO2 (anoctamin 2)
- APOC1 (apolipoprotein C1)
- AQP1 (aquaporin 1 (Colton blood group))
- ATP6V1C1 (ATPase H+ transporting V1 subunit C1)
- ATXN7L1 (ataxin 7 like 1)
- BET1 (Bet1 golgi vesicular membrane trafficking protein)
- BHLHE40 (basic helix-loop-helix family member e40)
- BICD2 (BICD cargo adaptor 2)
- C6orf62 (chromosome 6 open reading frame 62)
- CARMIL1 (capping protein regulator and myosin 1 linker 1)
- CD36 (CD36 molecule (CD36 blood group))
- CDHR1 (cadherin related family member 1)
- CDK10 (cyclin dependent kinase 10)
- CDKN2D (cyclin dependent kinase inhibitor 2D)
- CIZ1 (CDKN1A interacting zinc finger protein 1)
- CLDN7 (claudin 7)
- CTRB2 (chymotrypsinogen B2)
- ECEL1 (endothelin converting enzyme like 1)
- ELP4 (elongator acetyltransferase complex subunit 4)
- EPHB3 (EPH receptor B3)
- ERLIN1 (ER lipid raft associated 1)
- FAM149A (family with sequence similarity 149 member A)
- FDFT1 (farnesyl-diphosphate farnesyltransferase 1)
- FRS2 (fibroblast growth factor receptor substrate 2)
- GAPDH (glyceraldehyde-3-phosphate dehydrogenase)
- GDPD5 (glycerophosphodiester phosphodiesterase domain containing 5)
- KCNJ12 (potassium inwardly rectifying channel subfamily J member 12)
- KRT4 (keratin 4)
- LYRM1 (LYR motif containing 1)
- NR1H2 (nuclear receptor subfamily 1 group H member 2)
- PPP2R5D (protein phosphatase 2 regulatory subunit B'delta)
- PROS1 (protein S)
- PRR5 (proline rich 5)
- PTK2B (protein tyrosine kinase 2 beta)
- PXN (paxillin)
- RAC2 (Rac family small GTPase 2)
- RPP38 (ribonuclease P/MRP subunit p38)
- SGF29 (SAGA complex associated factor 29)
- SH3BP5 (SH3 domain binding protein 5)
- SNHG20 (small nucleolar RNA host gene 20)
- XBP1 (X-box binding protein 1)
